Genes Up-Regulated In WT Mice Treated With AAV9-Eif2a-Nme1-EF2a-GFP Vs Control GSE141856
Homo sapiens, Enrichr library HDSigDB Human 2021

Study: GSE141856
Set type: gene signatures collected for Huntington's disease research
Resource: https://www.hdinhd.org/

Genes (28):
AKAP5, ANO3, CEP70, CNOT1, CREBZF, ERC2, HNRNPD, KMT5B, LRRC4C, MBD5, ME3, MIR100HG, MYSM1, NME1, PHACTR1, PLCB1, RASSF8, RHOBTB2, RIPOR2, RYR2, SAMD5, SRRM2, SSBP2, STRN4, TENM4,
TULP4, XRN2, YLPM1
